Organism: Homo sapiens
Source: Harmonizome dataset Carcinogenome Chemical Perturbation Carcinogenicity Signatures
Set type: small molecule perturbation
Association: gene-small molecule perturbation associations by differential expression of gene following small molecule perturbation
Measurement: gene expression by L1000 assay

Increased expression (41):
- E2F2 (E2F transcription factor 2)
- UBQLN2 (ubiquilin 2)
- TIAM1 (TIAM Rac1 associated GEF 1)
- HERC6 (HECT and RLD domain containing E3 ubiquitin protein ligase family member 6)
- CHMP6 (charged multivesicular body protein 6)
- P4HTM (prolyl 4-hydroxylase, transmembrane)
- C2CD2 (C2 calcium dependent domain containing 2)
- RRS1 (regulator of ribosome synthesis 1)
- KIFBP (kinesin family binding protein)
- FCHO1 (FCH and mu domain containing endocytic adaptor 1)
- SLC27A3 (solute carrier family 27 member 3)
- DYNLT3 (dynein light chain Tctex-type 3)
- ABHD6 (abhydrolase domain containing 6, acylglycerol lipase)
- ADAM10 (ADAM metallopeptidase domain 10)
- IKBKE (inhibitor of nuclear factor kappa B kinase subunit epsilon)
- CDK19 (cyclin dependent kinase 19)
- CYCS (cytochrome c, somatic)
- ZNF589 (zinc finger protein 589)
- CXCL2 (C-X-C motif chemokine ligand 2)
- HLA-DRA (major histocompatibility complex, class II, DR alpha)
- JADE2 (jade family PHD finger 2)
- PIH1D1 (PIH1 domain containing 1)
- CSK (C-terminal Src kinase)
- B3GNT4 (UDP-GlcNAc:betaGal beta-1,3-N-acetylglucosaminyltransferase 4)
- GNA15 (G protein subunit alpha 15)
- VGLL4 (vestigial like family member 4)
- GPER1 (G protein-coupled estrogen receptor 1)
- COPS7A (COP9 signalosome subunit 7A)
- GPR31 (G protein-coupled receptor 31)
- VAT1 (vesicle amine transport 1)
- ST8SIA2 (ST8 alpha-N-acetyl-neuraminide alpha-2,8-sialyltransferase 2)
- CHN1 (chimerin 1)
- NUDT9 (nudix hydrolase 9)
- GJA3 (gap junction protein alpha 3)
- NADSYN1 (NAD synthetase 1)
- PDCD6 (programmed cell death 6)
- RPS6KA6 (ribosomal protein S6 kinase A6)
- BGLAP (bone gamma-carboxyglutamate protein)
- GBX2 (gastrulation brain homeobox 2)
- APEH (acylaminoacyl-peptide hydrolase)
- KCNQ4 (potassium voltage-gated channel subfamily Q member 4)

Decreased expression (34):
ST6GALNAC2, DNAJA3, DNTTIP2, FAIM, PPP2R3C, LDHD, RHEB, HMG20B, SNX11, NGRN, DERA, CASP7, APIP, PDHX, EIF5, OXA1L, RALA, MGRN1, TEX30, CCNB2, MSRB1, NUP58, DNAJC24, KCMF1, METTL22,
LOC124907782, NBPF10, HTRA2, NAT10, PAM16, MAP4K4, PIBF1, SNRNP27, DPF2

Set: CRCGN014_HEPG2_24H:J09
sodium 4-((e)-{5-methoxy-4-[(e)-(4-methoxyphenyl)diazenyl]-2-methylphenyl}diazenyl)benzenesulfonate 20.33 um perturbation at 24 h in HEPG2 (Carcinogenome)
